# Clustered Ifnγ Cohesin-Controlled Rna-Seq Scc1-Aid GSE150197 4

Organism: Homo sapiens
Source: Enrichr library RNAseq Automatic GEO Signatures Human
Set type: genes differentially expressed between conditions of a GEO RNA-seq study

Up-regulated or higher (250):
TGM2, TAPBP, MRPL32, OPTN, CUL2, TRIM56, GBP3, APP, TAP2, GRAMD2B, SQOR, PTPRA, BAK1, ERAP1, FAS, XAF1, TRIM38, PSMB10, ADAR, DDX60L, SBNO2, SNX6, UBE2L3, RAB27A, CD7,
RIPK2, IFIT1, PLOD2, IFIT2, TSKU, NUCB1, MUC13, DYNLT1, IFI35, GOLM1, DHX58, COQ8B, MCL1, S100A11, TEAD4, IFI44, OAS3, PPA1, NHEJ1, B2M, STAT1, IFIT3, APOL2, HK1, IFITM3,
RALB, SECTM1, GSTO1, CCDC68, USF1, GBP1, SEMA4B, GABARAPL1, C1S, BTN3A1, NLRC5, SLC25A28, HEG1, HERC5, USP15, SP110, LGALS3BP, SLC15A3, IRF9, IFI27, DUSP4, RBMS1, VIM, SHISA5, RNF149,
TMPRSS3, PSMA4, PARP14, SAMD4A, OASL, PSME1, OSMR, TMSB10, DDX23, USP18, CYLD, RIGI, TRIM21, MOB1A, ATP10D, ADPRS, PSMA1, KARS1, AIDA, ISG15, RNF114, ICAM1, ITPKC, VPS13C, IFI6,
MUC1, TRAFD1, NMI, GSTK1, MTHFD1L, STAT3, ISG20, RRAGC, RAB31, HLA-E, STAT2, APOL6, STING1, CFH, OGFR, TRIM5, TRIM22, TNFRSF14, HLA-C, MSN, IRF1, XRN1, MICB, RND3, IL18BP,
C5orf15, S100A16, DNPEP, SP100, PHF11, PLSCR1, NT5C3A, ACSL5, PARP9, APOL3, LAP3, PML, IFI30, HAPLN3, OAS1, ETV6, SMCHD1, SIN3B, GBP4, BTN3A3, SOD2, BST2, NCOA7, CNDP2, TENT5C,
IFI16, IDO1, FAM177A1, GBP1P1, KCTD14, IFITM1, NDST2, CTSS, EFR3A, IL6ST, TRIM69, BTN3A2, TOP1, KIF2A, SAMD9, ECI2, KIAA0040, PPP1R18, SAMHD1, NUDCD1, CASP1, PARP12, IFIT5, CD47, ABHD16A,
IL4R, HLA-A, PRRG1, PSMA3, GUCD1, TRIM25, SHFL, PSMA5, C19orf12, SEC16B, TRIM26, APOL1, TRANK1, IFNAR2, CACUL1, CASP4, HNRNPF, MOV10, GNB4, LACTB, NECTIN2, PMAIP1, PSMB9, JAK2, CTNNBL1,
FYTTD1, CD274, CHRD, RBCK1, ZNFX1, IFIH1, PSME2, RNF213, GUK1, FBXO7, PSMA2, CCL5, SAMD9L, CASP8, NUB1, DDX60, FAM167B, HELZ2, DPYD, OAS2, TEX29, CFB, IRF2, CALCOCO2, NNMT,
APOL4, MLKL, UHMK1, ALPK1, IL15, SNTB2, ZC3HAV1, PARP10, CARINH, WARS1, MSRB1, MVP, UBE2L6, UNC13A, ANKFY1, CSRP1, SLFN5, KSR1, DRAM1, RASGRP3, DTX3L, EIF2AK2, TAP1, CASP7, NAMPT

Down-regulated or lower (250):
COL12A1, MAZ, BMP6, ESRRA, GADD45A, PAGR1, AMOTL1, EZH1, HAGHL, GET1, TMEM184A, HDAC5, ALDH1B1, TJP3, ENO3, SVOPL, GABRE, GDF11, LPL, LMO1, KCNAB2, UPF3B, ZNF664, ERVMER34-1, MBNL3,
LAMA3, RITA1, SLC43A2, KCNIP3, TNFRSF10D, OLFML2A, ACSL1, ASPNAT, DCLK2, ANKRD18B, CAMKK1, AKAP1, UNC119B, LRRC58, LLGL2, PRKAR2A, SNX30, DCPS, ADGRA3, KCTD7, STK32C, NGEF, DBP, COL9A3, C11orf86,
EPHX1, JRK, ASB1, NUMA1, PTPN11, RHOBTB2, PIM2, IVD, MAP3K12, SUMF1, ABCD3, FAT1, RSAD1, TSPYL2, KIAA0930, CYP2S1, UNC13B, PDZD8, PTPN14, AIF1L, ESYT1, CDON, NOG, PLA2G4A, RIMS4,
FHL1, FANCE, KATNB1, KLHL13, ARL4A, ULK1, POGLUT2, NT5DC2, RAB26, TRIM16, PC, TMED4, THRA, WNT6, TTC3, ADAMTS10, UROD, CASTOR3P, TWF2, DESI2, RDX, FAM110B, MVK, DAG1, GPER1,
LRRC20, GSR, CCDC34, USP49, CUX1, FBXO32, SGPP1, LSS, STK26, KIAA1549, PTP4A1, ADGRG1, GPX4, B4GAT1, ARHGAP21, SIGMAR1, PKDCC, ARB2A, PLPPR2, ITPRID2, MYLK3, UBE4B, C8orf33, PABIR2, ELOVL6,
USP54, CERK, DHCR7, PAPLN, ARHGEF2, SPTBN2, WWTR1, WFS1, TRIM16L, RCN2, PDE7B, F11R, PREX1, SYNGR2, RHOD, PLXNB2, TMEM170B, MAPKAP1, PLIN4, ACACA, PALLD, GDE1, PDE1A, TENT5A, NEU3,
ACADSB, PYCR1, ARRB2, GALNT11, DHFR, AP1S3, SLC25A19, HSPG2, ZNF248, HYAL1, ZNF503, FLYWCH2, HFE, OSBPL5, PKP3, RTN4R, HPD, CELSR2, TMEM97, GXYLT2, TIMP3, FECH, PCYOX1L, MLXIP, MB,
NEU1, FAM110D, ZNF778, PLA2G12A, SYPL2, CAD, SLC29A2, MMAB, AGR2, AMPD2, ZNF595, CCDC88B, PNPLA3, DNMT3B, BHLHE41, PMS2, HGH1, NUDT9, FADS1, SLC25A1, SRSF8, ABCB9, MMP15, EPB41L1, CMTM4,
UNC5B, ECH1, ARMC6, ADGRB2, HMOX1, ABCA2, UXS1, SH3BP1, DDIT4, SLC25A29, ERMP1, MEGF9, PFKFB2, EIF2AK1, DIS3L, WNT7B, TSPAN13, SLC4A2, HSPB7, SQSTM1, MTMR12, DPY19L3, TYRO3, ICAM5, TMEM106B,
NPR3, DTNA, PEG10, ALDH18A1, SYT12, CABLES1, PIEZO2, MMRN2, FAM168B, GFOD1, MPP1, PGP, TSLIG3A, CD83, RAB30, CALU, AFG3L2, LYRM7, PPP2R2B, KRT10, FARP1, GOT1, PLPP2, ALDH5A1, TMT1A

Study: GSE150197
